# Hepg2 Estradiol Estrogen Agonist GSE112983 1

Organism: Homo sapiens
Source: Enrichr library RNAseq Automatic GEO Signatures Human
Set type: genes differentially expressed between conditions of a GEO RNA-seq study

Up-regulated or higher (250):
AAK1, ABCA5, ABCC2, ABCC3, ABLIM3, ACTG1, ACTR3, ADAM9, AGO2, AGR2, AKAP12, AKR1B10, AKR1C1, AKR1C2, AKR1C3, ALDH1L2, ALG5, ANKRD1, ANXA2, ANXA3, AOX1, AQP3, ARFGAP3, ARG2, ARL2BP,
ARPC2, ARRDC3, ASPH, BHLHE40, BPIFB2, BPNT2, C5, C6orf62, CANX, CAPN2, CCN1, CCPG1, CDKN2B, CEMIP, CEMIP2, CHPF, CHPF2, CHST15, CKAP4, CPEB4, CPLX2, CSGALNACT2, CTSB, CTSL, CYP4F11,
DCBLD2, DENND10, DEPP1, DERL2, DIPK1A, DNAJB11, DNAJB9, DNAJC10, DNAJC3, DST, DSTN, DUSP5, EDEM1, EGFR, ENDOD1, ENPP1, ERLEC1, ERO1B, F2RL1, FHL2, FLNA, FNDC4, FST, GCLC, GCLM,
GCNT3, GCSHP5, GFPT1, GHITM, GK, GLIPR1, GLRX3, GNA13, GNS, GOLM1, GOLM2, GOLT1B, GPAT3, GPCPD1, GSDME, GTF2IP4, HACD3, HBEGF, HIBADH, HID1, HM13, HMGA1, HP, HPCAL1, HSDL1,
HSPA13, HSPA5, HYOU1, IBTK, IDS, IGFBP1, IL32, IL6R, ITGA1, ITGA2, ITGB1, ITGB5, ITIH3, ITPR3, ITPRIPL2, JAG1, KHNYN, KLF6, KLHL5, LGALS3, LGALS8, LMAN1, LPIN2, LPP, LRP10,
LRRC8A, MAGT1, MANF, MAP1B, MAPK6, MARF1, MCFD2, MCL1, MEI1, MESD, MGST1, MOSPD1, MRNIP, MSANTD3-TMEFF1, MSMO1, MXRA7, MYADM, MYL12B, NABP1, NDUFB5, NQO1, NRAS, NUCB2, OSTC, OSTM1,
PALLD, PCDH1, PDIA3, PDLIM5, PGM3, PIK3CB, PIP4K2C, PJA2, PLCB1, PLCD3, PNPLA8, PPARGC1A, PPIC, PREB, PRNP, PTTG1IP, RAB32, RAB3B, RALB, RBM24, RBM47, REXO2, RHBDF2, RHOQ, RNF14,
RP11-651P23.4, RRAS2, S100A16, S100P, SACK1A, SAT1, SEC22B, SEC23B, SEC24D, SEC61A1, SEL1L, SEL1L3, SELENOP, SERINC1, SERP1, SERPINE1, SERPINE2, SESTD1, SFN, SHC1, SLC20A1, SLC20A2, SLC33A1, SLC35F5, SLC35F6,
SLC39A11, SLC40A1, SLC9A8, SLC9D1, SLFN5, SMIM14, SMPDL3A, SOD2, SPCS3, SPIRE1, SPP1, SQSTM1, SRPRB, SRXN1, SSR1, SSR3, ST6GALNAC4, STK39, STT3B, SUCO, TAGLN, TGFA, TIMP1, TM4SF1, TM9SF2,
TMC6, TMC7, TMED2, TMED5, TMED7, TMEM106B, TMEM198, TMEM41B, TMEM45B, TMEM59, TMEM87B, TMSB10, TRAM1, TRPV2, TSKU, TTC14, TTC17, TXNDC15, TXNRD1, UGDH, USO1, WARS1, WSB2, YWHAZ, ZFAND5

Down-regulated or lower (250):
SKP2, E2F7, TPX2, HMGB2, CPNE1, RPS19, FBLN1, EIF4A3, KIF2C, CDCA8, CST3, ACAA2, MAGED1, BUB1, GLDC, GTSE1, KIF14, PTBP1, RRM1, NID1, ACSM2B, SPAG5, SMC4, MT-ND2, CDCA4,
XRCC6, PTTG1, H2AZ1, ALYREF, SUOX, NKD1, UGT2B10, UBE2S, CENPF, KIF20B, CDC25B, PRC1, CCNA2, NUF2, KIF11, SNRPB, PCSK9, CHST9, PNRC2, SNRPD3, FGFR4, SERPINA5, KIF23, DGAT1, PRR11,
HS6ST1, CCNF, ARHGAP11A, NASP, SKA1, PBK, FGFR1, STMN1, ACTN4, ANLN, FUS, UHRF1, SACK1D, SP5, LMNB2, NCAPG, BIRC5, DHRS2, RFWD3, RPL3, PHGDH, CDT1, RAE1, MAZ, PCYT1B,
ILF3, IP6K2, MCM7, UBB, ATAD2, CEBPB, KIF15, MT-ATP6, FANCD2, CIP2A, ANP32B, ZWINT, TF, AURKA, RFC3, DNMT1, CKAP2L, CKS2, A2M, DPEP2, FBXO5, EZH2, UBE2C, CDCA2, RPS7P1,
DDIT4, NDC80, HNRNPF, AFP, PNN, MKI67, KIF20A, MT-CYB, ASPM, KLB, MCM4, RACGAP1, SMC2, APOA1, CENPE, TYMS, TK1, CLU, BCAM, HNRNPAB, HMMR, PCLAF, H3P6, TRIM24, CRLF1,
AJUBA, GINS1, MERTK, RPSA, MT-ND4, MT-ND1, NOTUM, TNFRSF19, CS, TTK, CDC25C, KIF22, CDCA5, AKIRIN1, FGFR3, SERPINA1, E2F1, NCAPH, CHKA, PEG10, SMO, PLPPR1, TUBB, DGKK, ANTXR1,
ALDH18A1, CKAP5, VSNL1, FBL, SULT2A1, TTR, KNTC1, MTND4P12, C4BPA, TOP2A, CKAP2, SAPCD2, MYBL2, HNRNPM, PLK1, POLE, IGDCC3, NHERF1, TFDP1, SEMA6B, APOH, BUB1B, RRM2, TACC3, CD74,
MCM5, RPL14, DNAJC9, CDK1, ASPSCR1, DKC1, CHST13, RAD54L, SPDL1, NEK2, HNRNPA1, KIF4A, CHEK1, CIT, CCNB2, NCAPD2, H1-10, RPL13A, RELN, PEBP1, RAD51AP1, MCM2, SCGN, SMLR1, RPS3,
CENPU, MCM3, RPS15A, SF1, GTF2I, TPI1, MT-ND5, CCNB1, MAD2L1, GSN, DCTD, EWSR1, SLC13A3, HNRNPL, SSC4D, PGC, RBP4, RALY, FGB, MT-CO3, LGR5, RMI2, MT-CO2, PTMA, KIFC1,
DLGAP5, CDC20, H2AX, MT-ND6, CKS1B, FOXM1, HJURP, MELK, SERPINF1, NCAPG2, SF3B3, CKB, LYAR, CENPA, LRIG1, DPF2, PCNA, LMNB1, GINS2, CPB2, FANCI, NUSAP1, ASF1B, DGAT2, MCM8

Study: GSE112983
